Set: PDGFRA knockdown 96h HCC515
Species: Homo sapiens
Database: Enrichr library L1000 Kinase and GPCR Perturbations
Set type: genes differentially expressed after knockdown, knockout, mutation or overexpression of the named gene
Resource: https://clue.io/

Up-regulated or higher (300):
AACS, ACSF2, ACTL7A, ACTR5, ADARB2, ADCK2, ADGB, ADIPOR2, ADRA1A, AGBL3, AGGF1, AKT2, ALDOC, ALPL, ALS2CL, AMELX, AP1S2, AP4E1, APAF1, APOOL, ARRB1, ASB13, ATXN7L1, AURKC, B3GNT4,
BCL2L1, BCL3, BPESC1, BRCC3, BRD8, C1orf216, C5, C9ORF38, CAB39, CACNA1E, CCDC33, CCT8L2, CDH18, CDK5R1, CDKL3, CDKL5, CEBPZ, CEP83, CFAP46, CHAF1A, CKAP5, CLSTN3, COBL, COL2A1, COL8A1,
CPLANE2, CRYBA4, CTAGE1, CTC1, CXXC1, CYSLTR2, DAXX, DCC, DGKE, DKFZP547G183, DSTYK, ELP6, EMC9, EPAS1, EPB41L1, EPB41L4A, EPB41L5, EPO, EPPIN, ERC1, ETAA1, EYA1, FAM13C, FAM182B, FAM193A,
FAM76A, FAS, FBXL18, FBXO40, FGF14, FLAD1, FOXN1, FSCN3, FXR2, GAGE1, GAS8-AS1, GCNT2, GFM1, GLO1, GNA11, GNG4, GNL3L, GOLGA2P5, GP5, GPR21, GPR85, GSE1, GSTCD, GTF3C4, H1-10,
H2BC15, H3C11, H4C7, HADH, HCG4, HCRTR1, HDAC6, HECW1, HEMK1, HERC2P3, HES2, HLA-DOA, HOXA4, HSPB1, HUWE1, IDI2-AS1, IFNA7, IGBP1, IK, IKBKB, IKZF1, INPP5J, INVS, IRF3, JADE2,
JPH2, KCNA1, KCNH6, KCNJ3, KCNMB2, KDM4C, KERA, KIAA0087, KIAA0408, LATS1, LDHAL6B, LINC00474, LINC00837, LOC100134713, LOC100507164, LOC1720, LOC202181, LPL, LRRC3, LRTM1, LTF, LY6G6E, MAGEA8, MAL, MAP1LC3C,
MAP2K5, MAST1, MAU2, MCM3AP, MGAT4A, MGC4859, MIP, MLL4, MLLT3, MMP27, MORC1, MRNIP, MRTFA, MRTO4, MS4A5, MSH4, MT4, MTMR8, MUC1, MYEF2, MYH6, NDUFAF5, NEBL, NECTIN2, NEIL1,
NEUROD4, NISCH, NOP14-AS1, NOP16, NPAP1, NPHS2, NR2C2, NR2F6, NRDE2, NXF3, OCA2, OGFOD1, OLAH, OR11A1, OR2J2, OR3A2, OR52A1, OR7A5, OR7E24, OSM, OVOL2, PATZ1, PCMT1, PDCD5, PDE6B,
PDE6C, PEF1, PGC, PHF3, PIM2, PKD2L2, PNMA2, PNRC1, POU1F1, PPARA, PPP4R3B, PREPL, PRKD3, PSG11, PSORS1C1, PURG, PVRIG, PVT1, QTRT1, RAB27A, RAB6B, RAB9BP1, RADX, RALGDS, RAVER2,
RIPOR2, RPS14, RXFP3, SALL2, SAMD9, SDK2, SEC62, SENP5, SERPINB10, SERPINI2, SGCE, SH3PXD2A, SLC16A5, SLC25A31, SLC2A4, SLC39A9, SLC43A3, SLC48A1, SLIT1, SMIM14, SNHG3, SNRNP70, SNTG2, SPACA1, SPAG6,
SPARCL1, SPATA1, SPATA6, SYCE1L, SYNGR3, SYT17, SZT2, TAAR2, TAB1, TBC1D19, TBL1Y, TBL3, TDP2, TFCP2L1, THOC5, TIGD6, TIMM10B, TLX2, TMEM47, TNK1, TOX, TRPC5, TRPM6, TSPAN32, TTLL5,
TTTY15, TUBB1, TUBBP5, TUBGCP5, UNC5C, USP2, USP22, USP27X, USP29, UTP14A, WRNIP1, WT1, XPNPEP1, ZBED8, ZFP69B, ZNF117, ZNF132, ZNF141, ZNF287, ZNF33B, ZNF391, ZNF471, ZNF780B, ZNF814, ZYX

Down-regulated or lower (300):
IL3, UBE2I, MFAP3L, SFRP4, SLC45A2, ZNF358, GSN-AS1, HLA-C, ARL3, MAPKAPK2, TRAC, SCLY, LOC100130741, GLRA2, PDX1, LINC03124, HIF1AN, PPP1R3D, ISCA1, EXTL3, RPL41, CAMK2B, TRO, PRKRA, ST3GAL1,
TSKS, NDUFAF4, TCP11, PRSS1, DMP1, NUP42, PBX2, COX5B, DUSP10, BUD31, LIM2, ATP6V0E1, GFOD3P, GAPDH, CTPS2, MTO1, PRELID3A, DLX4, B3GALT2, TRPC7, H3C7, C10orf88, KLRC4, STAG1, VWA7,
CD44, ADAM12, ANXA13, LINC01963, MTA2, CLCN5, OGN, ECE2, CRYGC, CCDC69, IGFBP2, ZBTB25, KSR1, USP19, STAT1, SIX5, VPS37C, PADI4, RERE, NAA16, MATN4, FCGRT, YJU2B, SMC5, NEO1,
PSMA1, ACE, FBXL15, ZNF639, SIGLEC5, GFI1, MTMR4, DCAF8, DTNB, METAP1, HMG20A, FGF6, CLEC2D, CDC37L1, LMX1B, CYP2R1, LINC00328, GMCL1, SLC25A37, DMTN, OTOF, RBP3, GLA, TBX2, SH3BGRL3,
MMP25, NUP54, RPP30, KIR3DL3, RPL23A, VIM, SCNN1D, POU6F1, SLC26A4, RBM34, PRRG1, ERCC5, OSBP, PTGDR, RPS10, TCL1A, PCTP, SPRY4, ATRN, KIR2DL5A, CNTNAP1, CAMSAP2, KRT8P12, RGSL1, EYA2,
KIDINS220, NEMP1, INTS8, FIP1L1, CHST12, CPN1, KLRD1, CD160, IGHG1, ARR3, IRF2, SAFB2, RRH, KLHL20, IFNA17, MYOG, HSPA1L, LOC100129648, FAM182A, CYP7B1, MXRA8, NUP160, TM2D3, EDA2R, H4C4,
LGALS13, DRD4, TOLLIP, RND1, DUX1, PSMD2, GABPA, NEU2, ANAPC10, LRRC8E, MIPEP, MARK2, KRT3, WWC3, ANXA2, ABHD4, LYPD1, TPTE, SCG2, GDF11, AMHR2, ENOPH1, PIK3C3, EEF1AKMT2, BAG6,
RAP2B, APC, CRYGA, LOC80054, SMG8, PARG, OGFOD2, GCGR, ZZEF1, TMBIM4, NCAPD3, CASP4, CETN1, LRRC20, SLC26A1, ZNF195, SNTB2, LIMK1, FKBP4, CHRNA10, SLC38A7, SHMT1, PIGC, GZMH, TFAM,
DIAPH1, DNAJC22, BORA, LRP1, OPRL1, NAGLU, ATP7B, NDUFS4, ZNF184, MYH15, TRMO, TUSC2, CYP2C19, LOC100287483, HERC2, DPP3, GDF15, OR12D2, HUS1, ADAMTSL2, CES1P1, ZBTB43, PLOD3, DUSP9, SYNJ1,
GJB4, CCL17, COL1A1, SIK3, MICOS10P1, HTR5A, TRIM33, SAR1A, BRS3, ARMC1, QPCTL, LOC100499177, TNFSF11, CYP3A43, GYG2, GON4L, PIK3R3, CREM, DDR2, ZFP37, NTSR1, RAB5IF, ULK1, IGKV1D-8, PEX3,
H4C2, RAD23A, CTF1, BRF1, NCBP3, CCKAR, LSG1, KEL, DERL2, UNC13A, HFE, RRAGC, PTCH2, GJB1, CENPB, HPCA, ENTPD2, UGGT1, RCHY1, CDKN2A-AS1, ASF1A, ETV7, TRPA1, IER3, PLXNB1,
RAB4A, FUT5, ZNF430, RPS4X, SEMA4A, HS6ST1, ASPM, LHX5, MICALL1, KCNAB3, MED4, GBP1, CACNA1A, SOS2, POLR2B, MYO19, SYT5, PCDHB3, TCL6, ZNF322P1, H2AC17, PPP2R5A, TG, CACNA1I, DNAAF2
